CRCGN015_HEPG2_48H:C07
Homo sapiens, Harmonizome dataset Carcinogenome Chemical Perturbation Carcinogenicity Signatures

15-delta-prostaglandin-j2 2.0 um perturbation at 48 h in HEPG2 (Carcinogenome)

Set type: small molecule perturbation
Association: gene-small molecule perturbation associations by differential expression of gene following small molecule perturbation
Measurement: gene expression by L1000 assay

Increased expression (39):
- RELB (RELB proto-oncogene, NF-kB subunit)
- HMOX1 (heme oxygenase 1)
- ABHD4 (abhydrolase domain containing 4, N-acyl phospholipase B)
- TXNRD1 (thioredoxin reductase 1)
- SQSTM1 (sequestosome 1)
- ANO10 (anoctamin 10)
- CTSL (cathepsin L)
- PRKCQ (protein kinase C theta)
- SCAND1 (SCAN domain containing 1)
- C1QBP (complement C1q binding protein)
- CDC123 (cell division cycle 123)
- GCLM (glutamate-cysteine ligase modifier subunit)
- MYC (MYC proto-oncogene, bHLH transcription factor)
- IER3 (immediate early response 3)
- NQO1 (NAD(P)H quinone dehydrogenase 1)
- HYOU1 (hypoxia up-regulated 1)
- ALDH3A1 (aldehyde dehydrogenase 3 family member A1)
- SLC7A11 (solute carrier family 7 member 11)
- MRPS22 (mitochondrial ribosomal protein S22)
- HSPA14 (heat shock protein family A (Hsp70) member 14)
- GRPEL1 (GrpE like 1, mitochondrial)
- SPIB (Spi-B transcription factor)
- BCL3 (BCL3 transcription coactivator)
- NSMAF (neutral sphingomyelinase activation associated factor)
- TEX10 (testis expressed 10)
- PDE4D (phosphodiesterase 4D)
- CSF1R (colony stimulating factor 1 receptor)
- GCLC (glutamate-cysteine ligase catalytic subunit)
- PANK2 (pantothenate kinase 2)
- UGDH (UDP-glucose 6-dehydrogenase)
- EPN2 (epsin 2)
- EMC7 (ER membrane protein complex subunit 7)
- PCDHB11 (protocadherin beta 11)
- BYSL (bystin like)
- KEAP1 (kelch like ECH associated protein 1)
- DLAT (dihydrolipoamide S-acetyltransferase)
- FASTKD5 (FASTK mitochondrial RNA regulator 5)
- POLR1G (RNA polymerase I subunit G)
- PSMD13 (proteasome 26S subunit, non-ATPase 13)

Decreased expression (35):
HSPA8 PECR CXADR CD58 DNAJA3 PPP1R26 HLA-G DPYSL2 CBR4 LAPTM4A HLA-F KLHDC2 STAT1 PBLD SLC35E2B RHOB SLC38A2 ANXA4 PYGL NBPF10 SLC3A1 SEMA3C C5 DDX17 MGRN1
PIGV NBPF19 ZMYM3 ANAPC2 SLC2A6 CELSR2 PLXNB2 COPS7B HMGN3 CCNG2
